# USP16

Organism: Homo sapiens
Source: CM4AI KOLF21J CRISPRi Gene Perturbation Atlas, Harmonizome

Up-regulated genes (241):
AGBL1, AKR1B15, ALOXE3, ALX3, AMBN, AMER3, AMTN, ANGPTL5, AQP6, ARHGEF25, ARRDC5, ARSL, ASB5, ASCC3, BARX2, BICD2, BOLA1, BRSK1, BRWD1, C1QL3, C22orf31, C22orf42, CA6, CACNA1S, CATIP,
CBX8, CCDC134, CCN3, CD274, CD300LF, CD68, CELA3B, CETP, CHI3L1, CHI3L2, CIMIP2B, CLDN5, CLDN9, CLEC6A, COG1, COL11A2, COX7B2, CPXM1, CSAG2, CSGALNACT1, CSMD2, CST11, CYP2C19, CYP2D6, CYP4F8,
DDX4, DGAT2L6, DGKI, DHH, DMTN, DNM3, EDA, EDN2, EFCAB13, EHD4, ENDOU, ERVW-1, ETV1, FAM151A, FAT3, FBXW10, FOXA1, FOXG1, FZD1, GAB1, GABPA, GALNTL5, GATA6, GCSAM, GDF6,
GNA15, GNG13, GOLGA6D, GOLGA8K, GPR4, GSTT4, GTSF1, HGD, HHATL, HHLA2, HIC2, HLX, HS3ST6, IGSF9B, IL25, IL5RA, ING5, ITGA8, JUND, KCNA6, KCNQ3, KLHL36, KLK2, KRT12, KRTAP13-4,
LGALS12, LGALS7B, LIAS, LIPK, LORICRIN, LPAR5, LY6G6D, LYNX1, MAB21L1, MAEL, MANSC4, MB, MCMDC2, MCPH1, MED17, MFAP5, MGAM2, MGAT5, MINDY4B, MLN, MOG, MORC1, MOS, MR1, MYO1G,
NAB1, NDRG1, NEURL3, NLRC3, NMBR, NOM1, NR4A3, NUDT11, NXPE2, OAZ3, OLIG1, OOSP3, OR10A6, OR10K1, OR14A16, OR2A1, OR2A7, OR52N5, OR5V1, OTUD6A, PARP11, PAWR, PBOV1, PCDH7, PCDHB1,
PCDHGB2, PCGF6, PECAM1, PFKFB4, PGBDF, PI15, PIBF1, PIK3C2G, PODN, POF1B, POTEI, PPBP, PPP1R14D, PRELP, PRG4, PRODH2, PRR4, PTPRH, PXT1, RAD51AP2, RAPGEF5, RASSF10, RBFOX2, RBMX2, REEP3,
RGS4, RHOBTB3, RNF141, RNF17, ROBO2, ROM1, ROPN1L, RPP38, RXFP2, SAXO3, SCML2, SCO1, SCYL1, SERPINA10, SERPINA5, SGCG, SKA2, SLC1A7, SLC28A3, SLC38A8, SLC39A4, SLC39A9, SLC9A8, SLC9C2, SMCO3,
SMIM11, SMIM40, SNAPC1, SORD, SPATA45, SRARP, SSTR5, STMN4, STOML3, SUMF1, TAS1R3, TBX1, TCAP, TLCD1, TMIGD1, TNFRSF10B, TNS4, TRAM2, TREML2, TRIM60, TRIM7, TYR, UBR2, UMODL1, UTS2,
UTS2R, VAV1, VCL, VSIR, VTCN1, WDPCP, ZC3H11B, ZC3H14, ZCCHC12, ZFP64, ZG16B, ZNF436, ZNF451, ZNF593OS, ZPBP, ZXDC
